Organism: Mus musculus
Source: Enrichr library HDSigDB Mouse 2021
Set type: gene signatures collected for Huntington's disease research
Resource: https://www.hdinhd.org/

Genes (551):
Klhl42, Lin28b, Il33, Adgrl2, Tcf4, Rpl22, Rreb1, Rfx1, Jund, Ankrd63, S100pbp, Meis2, Szrd1, Scrt2, Zbed4, Ccnj, Setbp1, Nhsl2, Chst15, Bcr, Rps15, Myh7, Smarcd3, Lamc1, Cdk19,
Tet1, Thrb, Onecut2, Apoe, Egr1, Ptbp3, Gas5, Cdk8, Pigc, Rps16, Pxdn, Crtc3, Ndufa2, Spata2l, Zfhx2, Ccnt2, Nras, Abhd5, Lrrtm1, Trim71, Rev1, Tent2, Plcl2, Ptpn7, Pwwp2a,
Rpl37rt, Cmtm6, Ranbp2, Ezh2, Htr1d, Rplp2-ps1, Hlf, Ppargc1b, Efna3, Vps37b, Pdzd2, Jcad, Rasgrp1, Zswim6, Htr1b, Mtcl1, Dnmt3a, Gprin3, Drd1, Ylpm1, Synpo2, Cttnbp2, Sptbn2, N4bp1, Rpl3,
Rnf169, Col6a1, Obscn, Mier3, Dusp14, Inhba, Eif3k, Ryr3, Psd, Per3, Ryr1, Yod1, Camkk2, Sall1, Sall3, Zbtb20, Dusp11, Cep295, Chrm1, Fam78b, Siae, Cnot6, Prr14l, Elapor1, Bmyc,
Tmem121b, Cox7a2l, Kcnip3, Rpl32, Ptch1, Stk38, Map3k1, Slc4a11, Rpl37a, Lzts1, Phf21b, Ptprd, Atp8b2, Itpka, Rps21, Uck2, Tmod1, Rai1, Klhl2, Ikzf4, Inf2, Plk5, Natd1, Rhobtb2, Pttg1ip,
Prkd1, Chst1, Unc13c, Zscan22, Adam12, Smg7, Mideas, Vps37c, Zfpm1, S1pr1, Ido1, Acvr1c, Gli3, Ptpn5, Nr6a1, Homer1, Hpca, Mbd6, Nr3c1, Baz1a, Jmjd1c, Pde7b, Sik3, Kcnh4, Trps1,
Rfx3, Id3, Dusp6, Malat1, Pkn2, Osbpl8, Kcnh3, Gfap, Wipf3, Rarg, Sptb, Phex, Lmo7, Rps8, Cacnb2, Scn4b, Cox5b, Cyld, Zc3h12c, Mxi1, Rnf144a, Rpl18a, Strn, Pik3c2b, Rasgrp2,
Stc1, Dennd4c, Myo1b, Kcnj2, Fstl4, Foxo1, Rtn4rl1, Abcc1, Sh3pxd2a, Limch1, Jph1, Eef1b2, Dusp7, Elovl2, Hs1bp3, Zbtb10, Lingo3, Desi2, Igsf9b, Tcf7, Mn1, Ddn, Mllt3, Taf4, Wwc1,
Cep350, Slitrk2, Kalrn, Vegfa, Usp28, Scube3, Chd1, Tet3, Mknk2, Pou3f1, Foxp2, Sorbs2, Syndig1l, Ror1, Skp2, Slc6a1, Map6d1, Rps28, Plk2, Dbp, Rab31, Mprip, Mat2a, Tnrc18, Mbp,
Frmd4b, Trib3, Rps24, Sox12, Rpl8, Pum1, Slc38a4, Slc4a4, Rin1, Abl2, Arpp21, Thap12, Adcy5, Filip1, Kcnj4, Smad3, Klf9, Hrk, Grm4, Ttyh1, Synpo, Mxd4, Kbtbd8, Zfp36l2, Prr12,
Garre1, Zbtb18, Sntb2, Hivep2, Cbr3, Ctdspl, Rgs8, Spry2, Entpd1, Med13l, Nrep, Adam17, Tet2, Kctd1, Rps14, Gpd1, Ppp1r1b, Tmem44, Rem2, Garem1, Egr2, Syne1, Wbp1l, Cops9, Rpl29,
Eml5, Usf3, Nin, Rpl14, Gpr6, Dicer1, Sorcs2, Ahnak, Dusp18, Sft2d2, Ddit4l, Kmt5b, Scmh1, Kcnq5, Itpr1, Tshz1, Rab40c, Dcp1a, Zfp957, Rplp1rt, Uqcr11, Dlgap3, Zfp36, Atad2b, Sipa1l1,
Ttll4, Per2, Wasf2, Krt9, Ptk2b, Rps11, Pde8b, Ypel2, Fbrsl1, Gid4, Ncor2, Insyn2a, Npas2, Arrdc3, Ppp1r16b, Tnrc6c, Kcnb1, Cx3cl1, Inppl1, Map3k3, Camkv, Skil, Peg10, Kmt2e, Raver2,
Rps5, Dot1l, Foxp1, Arhgap10, Pou2f2, Hic2, Brwd3, Akap5, Actn2, Bcl11b, Ablim2, Kcna1, Crip2, Celf3, Ndufb5, Adra2c, Traf3, Fam76a, Gli2, Zbtb34, Nfatc2, Mapk6, Utrn, Spen, Kat6b,
Ybx3, Hecw2, Atp1a2, Fbxo32, Plag1, Pwwp2b, Rps19, Spata13, Atp2b1, Rps25, Cbx2, Gpr146, Norad, Rpl35a, Rnpepl1, Tcf12, Eef1a1, Sec14l1, Rgs14, Ngef, Bcor, Ttyh3, Foxk2, Bahcc1, Etv5,
Epc1, Gse1, Pabpc1, Hipk4, Lcor, Neto2, Ago1, Disp1, Reln, Tenm3, Wnt7a, Zcchc14, Peak1, Cnr1, Sorbs1, Tab2, Ubn2, Sh3rf2, Tob1, Sgk3, Slc35a4, Zbtb5, Agap2, Rps4x, Kdm6a,
Tdrp, Ankrd33b, Mcf2l, Mrtfb, Nfatc3, Pde10a, Ralgds, Zswim5, Ptbp1, Celf1, B3galt1, Nsd1, Akap9, Ppp1r3d, Ccng2, Knop1, Gabrd, Ccdc88c, Trmt9b, Trerf1, Tnrc6a, Gpr63, Ackr2, Pus10, Penk,
Prkch, Dlgap2, Fam135b, Tspoap1, Klf3, Ccno, Pfdn5, Id4, Tmc7, Erf, Dach1, Spop, Lrrc10b, Kdm3a, Col4a2, Macf1, Cmya5, Cdr1, Tnik, Ino80d, Mllt10, Kif26b, Plagl2, Snrpg, Rps20,
Smarcd2, Itsn2, Fam78a, Arhgap32, Fbrs, Foxo3, Rpl7, Gpm6b, Prag1, Crym, Cacng4, Kdm6b, Ky, Bach2, Enc1, Pard3, Ppp3ca, Ankrd28, Kbtbd11, Sh2b3, Rps26, Fam53b, Fam184b, Ccnjl, Srf,
Pou2f1, Tns1, Ramp1, Ephb1, Jarid2, Fa2h, Adamts3, Rasgef1a, Fam124a, Kdm3b, Vamp3, Peli2, Maml1, Hes5, Zcchc3, Ccnd2, Stk40, Klf16, Lzts3, Lratd2, Nfic, Rpl13, Nup98, Rgs9, Fcho2,
Sptbn1, Fat3, Fermt2, Sp1, Kif13a, Fkbp9, Gxylt1, Adora2a, Rarb, Mxd1, Coch, Chd7, Nav2, Slc31a2, Pskh1, Trank1, Rpl26, Qser1, Arid3a, Kif17, Hcfc1r1, Arid3b, Rpl38, Akt2, Arpp19,
Tesc, Grm5, Kmt2c, Kcnab1, Clspn, Mtf2, Egr4, Rpl34, Usp2, Ano3, Ppp1r9a, Ddit4, Baiap2, Mast3, Kcnip2, Atf6, Rps10, Hif1an, Camk4, Gabpb2, Kdm7a, Ddx6, Ptpn12, Cracdl, Tiam2,
Fth1

Gene list: Genes Down-Regulated In Striatal Cholinergic Interneurons Of zQ175DN Vs HdhQ20 PMID32681824
Study: PMID:32681824
